Gene set: VU 0364739
Species: Homo sapiens
Database: Harmonizome dataset DeepCoverMOA Drug Mechanisms of Action
Link: https://pubchem.ncbi.nlm.nih.gov/compound/46937439
Set type: drug perturbation
Association: gene-small molecule associations by differential expression of gene following small molecule perturbation
Measurement: protein expression by mass spectrometry

High expression (99):
PAH, APOB, NCOA4, LAPTM4A, PCSK9, NDFIP2, ITM2B, HMGCR, SCD, NBR1, ITM2C, HMGCS1, MAP1LC3B2, TAX1BP1, FDFT1, TNFSF9, SCNN1A, LDLR, LPIN1, APOE, SQSTM1, SPINT2, IFNGR1, SQLE, TNFRSF10D,
FSTL3, TNFRSF10B, MSMO1, FICD, PSAP, SLC38A2, HMOX1, PLEKHB2, AREG, MFAP3, SEC24D, TNFRSF1A, RNF149, CALCOCO2, TMEM59, TMEM63C, ACSS2, APLP2, GJB3, CYP51A1, ADGRG1, RNF13, NUCB2, H1-0, LAMB2,
PPP1R15A, LAMC2, IDI1, B4GALT5, HYOU1, BHLHA15, IGFBP2, GJC1, HSPA13, LAMB3, CDKN1B, OSMR, HSD17B7, DHCR7, NEU1, HSPA5, CCPG1, LTBP3, SC5D, ZG16B, OS9, SLC41A3, NIBAN1, LSS, GLRX,
PCDHGA10, PLD3, HID1, CLDN3, IGFBP6, TRIM2, RNF223, CLU, CD63, IL13RA1, FKBP14, BMPR1B, TSPAN3, DNAH12, C1QTNF3, SERINC1, CLCN6, UGCG, MFGE8, GDF15, THBS2, ACVR2A, TMEM263, SLFN5

Low expression (100):
- CNTLN (centlein)
- YAF2 (YY1 associated factor 2)
- PSRC1 (proline and serine rich coiled-coil 1)
- AKAP6 (A-kinase anchoring protein 6)
- JPT1 (Jupiter microtubule associated homolog 1)
- PTTG1 (PTTG1 regulator of sister chromatid separation, securin)
- ENO1 (enolase 1)
- PCLAF (PCNA clamp associated factor)
- TENT5A (terminal nucleotidyltransferase 5A)
- NEIL3 (nei like DNA glycosylase 3)
- FANCC (FA complementation group C)
- CDKN3 (cyclin dependent kinase inhibitor 3)
- PLK1 (polo like kinase 1)
- CDC20 (cell division cycle 20)
- CCNB2 (cyclin B2)
- SKP2 (S-phase kinase associated protein 2)
- CENPO (centromere protein O)
- PKMYT1 (protein kinase, membrane associated tyrosine/threonine 1)
- CCNB1 (cyclin B1)
- ASPM (assembly factor for spindle microtubules)
- TOP2A (DNA topoisomerase II alpha)
- UBE2C (ubiquitin conjugating enzyme E2 C)
- KIF11 (kinesin family member 11)
- CDC25A (cell division cycle 25A)
- RRM2 (ribonucleotide reductase regulatory subunit M2)
- H3C1 (H3 clustered histone 1)
- RAD51AP1 (RAD51 associated protein 1)
- SACK1D (scaffolding CK1 anchoring protein D)
- TYMS (thymidylate synthetase)
- TPX2 (TPX2 microtubule nucleation factor)
- KIF18B (kinesin family member 18B)
- CENPF (centromere protein F)
- NET1 (neuroepithelial cell transforming 1)
- BUB1 (BUB1 mitotic checkpoint serine/threonine kinase)
- ODC1 (ornithine decarboxylase 1)
- GMNN (geminin DNA replication inhibitor)
- GREB1 (growth regulating estrogen receptor binding 1)
- KNSTRN (kinetochore localized astrin (SPAG5) binding protein)
- EXO1 (exonuclease 1)
- CCNA2 (cyclin A2)
- AMD1 (adenosylmethionine decarboxylase 1)
- ERVMER34-1 (endogenous retrovirus group MER34 member 1, envelope)
- BUB1B (BUB1 mitotic checkpoint serine/threonine kinase B)
- GPRIN1 (G protein regulated inducer of neurite outgrowth 1)
- ANLN (anillin, actin binding protein)
- G2E3 (G2/M-phase specific E3 ubiquitin protein ligase)
- CKAP2 (cytoskeleton associated protein 2)
- CDC7 (cell division cycle 7)
- ARHGAP11A (Rho GTPase activating protein 11A)
- KIF22 (kinesin family member 22)
- DEPDC1B (DEP domain containing 1B)
- CDCA2 (cell division cycle associated 2)
- PRR11 (proline rich 11)
- DNA2 (DNA replication helicase/nuclease 2)
- TROAP (trophinin associated protein)
- UBE2S (ubiquitin conjugating enzyme E2 S)
- PTRHD1 (peptidyl-tRNA hydrolase domain containing 1)
- TK1 (thymidine kinase 1)
- TTLL5 (tubulin tyrosine ligase like 5)
- UBE2T (ubiquitin conjugating enzyme E2 T)
- DNAL4 (dynein axonemal light chain 4)
- CDC25C (cell division cycle 25C)
- DLGAP5 (DLG associated protein 5)
- INCENP (inner centromere protein)
- SPDL1 (spindle apparatus coiled-coil protein 1)
- ARHGAP19 (Rho GTPase activating protein 19)
- CLSPN (claspin)
- HROB (homologous recombination factor with OB-fold)
- GTSE1 (G2 and S-phase expressed 1)
- HELLS (helicase, lymphoid specific)
- SCARA3 (scavenger receptor class A member 3)
- ESPL1 (extra spindle pole bodies like 1, separase)
- PIMREG (PICALM interacting mitotic regulator)
- FAM161A (FAM161 centrosomal protein A)
- KIF20A (kinesin family member 20A)
- SPAG5 (sperm associated antigen 5)
- DUOX1 (dual oxidase 1)
- UHRF1 (ubiquitin like with PHD and ring finger domains 1)
- VDR (vitamin D receptor)
- RFNG (RFNG O-fucosylpeptide 3-beta-N-acetylglucosaminyltransferase)
- IFT43 (intraflagellar transport 43)
- ATAD5 (ATPase family AAA domain containing 5)
- NEK2 (NIMA related kinase 2)
- ZNF557 (zinc finger protein 557)
- DOCK11 (dedicator of cytokinesis 11)
- NUSAP1 (nucleolar and spindle associated protein 1)
- MOCS1 (molybdenum cofactor synthesis 1)
- SGO1 (shugoshin 1)
- SKA2 (spindle and kinetochore associated complex subunit 2)
- MIS18A (MIS18 kinetochore protein A)
- SKA1 (spindle and kinetochore associated complex subunit 1)
- NDC80 (NDC80 kinetochore complex component)
- WDR76 (WD repeat domain 76)
- RAD51 (RAD51 recombinase)
- DONSON (DNA replication fork stabilization factor DONSON)
- KNL1 (kinetochore scaffold 1)
- AURKB (aurora kinase B)
- MTFR2 (mitochondrial fission regulator 2)
- CDCA5 (cell division cycle associated 5)
- BRIP1 (BRCA1 interacting DNA helicase 1)
